Organism: Homo sapiens
Source: Harmonizome dataset LINCS L1000 CMAP Signatures of Differentially Expressed Genes for Small Molecules
Set type: small molecule perturbation
Association: gene-small molecule associations by differential expression of gene following small molecule perturbation
Measurement: gene expression by L1000 assay

Increased expression (83):
NBL1, ALOX5, SLC39A8, SERPINE2, PRG2, HLA-DRA, AQP9, EIF5A, CPA3, MSMB, CSF2RB, RUBCNL, G0S2, CETN2, IFITM3, LRRC15, COL3A1, COMP, MMP9, DPT, ALCAM, MXRA5, RARRES2, CYP4B1, CCN5,
CSTA, PAPSS1, GPX3, UROS, NCF4, CEACAM6, HCAR3, LAMP3, NEFH, EGFL6, PPP2R5A, HACD1, FBLN1, ITM2A, FOLR1, DHCR24, LAPTM4B, IGFBP2, CYFIP2, LCN2, CELSR1, CFD, GUCY1A1, TPD52, IKZF1,
NDNF, ASNS, C1QTNF3, ANXA3, FABP4, NPIPB3, SCNN1A, GNB5, TMEM260, SEMA3C, ACOT7, HLA-DQA1, ARL3, PRKCI, CD36, IGF1, COL11A1, 1060P11.3, IFI6, ANKRD36B, CFH, GDE1, DSG2, CXCL13, CLC,
ACOX1, HBB, CYBB, SCD, P4HA1, IDS, TNS1, RRAGD

Decreased expression (118):
NRIP1, VEGFA, SNRPE, HOXA5, LDLR, GEM, SMAD3, ID2, ADM, TGIF1, LAMA3, KLF9, CA12, PTX3, FEM1B, ATF3, CCN1, APOLD1, PDHX, CCNL1, NUP62, PDGFA, ABL1, FASTKD5, SERPINB2,
IER5, BAMBI, CDC6, NCK1, KAT6A, TBX3, BMP2, ARHGEF3, TGFBR3, INSIG1, TFAP2C, TSC22D2, CRIP1, RRAS2, NRN1, CEBPB, MAFB, ID3, CCNF, CSNK1E, SLC38A2, RRS1, EDN1, TIPARP, XBP1,
ACVR1B, F2RL1, CCNE2, TLR4, NUP153, CHIC2, MAFF, NEDD9, MED17, WEE1, SPRY2, NFIL3, MCL1, GCH1, DLX2, BCL10, PMAIP1, SUV39H1, YES1, BTG1, PLPP3, CDKN1B, DDIT4, CDCA4, SALL1,
CDC25A, KLF4, PDLIM4, ADAMTS1, MYC, FOXG1, TFF1, RHOB, JUNB, RCAN1, DDX3X, IER2, TOB2, DNAJB1, FOSL1, SGK1, ZFP36L2, GADD45A, EPS8, NET1, FBXO5, DUSP5, HES1, INAVA, PPP1R15A,
BEX1, JUND, SMAD7, HERPUD1, IER3, ARL4C, LMNB1, SMAGP, HMOX1, IGHM, DKK1, KLF6, CYTH1, JUN, ZFP36, MSX1, MAT2A, RLF

Gene set: BRD-K13390322_AT-7519_HS578T_3_h_1.11_um
